# Lorcaserin

Organism: Homo sapiens
Source: Enrichr library Proteomics Drug Atlas 2023
Set type: proteins whose abundance changes after treatment with a compound
Resource: https://www.nature.com/articles/s41587-022-01539-0

Up-regulated or higher (142):
- AAGAB (alpha and gamma adaptin binding protein)
- ADAP2 (ArfGAP with dual PH domains 2)
- ALDH1A1 (aldehyde dehydrogenase 1 family member A1)
- ANKRD54 (ankyrin repeat domain 54)
- ANP32A (acidic nuclear phosphoprotein 32 family member A)
- ARL2BP (ARF like GTPase 2 binding protein)
- ASB1 (ankyrin repeat and SOCS box containing 1)
- ATXN1L (ataxin 1 like)
- AURKAIP1 (aurora kinase A interacting protein 1)
- B2M (beta-2-microglobulin)
- BRD10 (bromodomain containing 10)
- BSDC1 (BSD domain containing 1)
- BSG (basigin (Ok blood group))
- CALM2 (calmodulin 2)
- CCDC9 (coiled-coil domain containing 9)
- CCDC97 (coiled-coil domain containing 97)
- CD2BP2 (CD2 cytoplasmic tail binding protein 2)
- CD63 (CD63 molecule)
- CDC25B (cell division cycle 25B)
- CDC34 (cell division cycle 34, ubiquitin conjugating enzyme)
- CDC42SE2 (CDC42 small effector 2)
- CHCHD4 (coiled-coil-helix-coiled-coil-helix domain containing 4)
- CIAO2B (cytosolic iron-sulfur assembly component 2B)
- CLNS1A (chloride nucleotide-sensitive channel 1A)
- CLTA (clathrin light chain A)
- COX10 (cytochrome c oxidase assembly factor heme A:farnesyltransferase COX10)
- COX5A (cytochrome c oxidase subunit 5A)
- CRAMP1 (cramped chromatin regulator 1)
- CSRNP2 (cysteine and serine rich nuclear protein 2)
- DCAF16 (DDB1 and CUL4 associated factor 16)
- DEGS1 (delta 4-desaturase, sphingolipid 1)
- DOHH (deoxyhypusine hydroxylase)
- ENOPH1 (enolase-phosphatase 1)
- FAM177A1 (family with sequence similarity 177 member A1)
- FAM241A (family with sequence similarity 241 member A)
- FGFR2 (fibroblast growth factor receptor 2)
- FKBP1A (FKBP prolyl isomerase 1A)
- FXN (frataxin)
- G2E3 (G2/M-phase specific E3 ubiquitin protein ligase)
- GABPB1 (GA binding protein transcription factor subunit beta 1)
- GATD1 (glutamine amidotransferase class 1 domain containing 1)
- GCSH (glycine cleavage system protein H)
- GMCL2 (germ cell-less 2, spermatogenesis associated)
- GNAZ (G protein subunit alpha z)
- GOLM1 (golgi membrane protein 1)
- GPRC5A (G protein-coupled receptor class C group 5 member A)
- HDAC1 (histone deacetylase 1)
- HNF4A (hepatocyte nuclear factor 4 alpha)
- HNRNPA1 (heterogeneous nuclear ribonucleoprotein A1)
- HTT (huntingtin)
- HYPK (huntingtin interacting protein K)
- IFIH1 (interferon induced with helicase C domain 1)
- IFITM3 (interferon induced transmembrane protein 3)
- IGFBP6 (insulin like growth factor binding protein 6)
- JMJD4 (jumonji domain containing 4)
- KMT5C (lysine methyltransferase 5C)
- LGALSL (galectin like)
- LIME1 (Lck interacting transmembrane adaptor 1)
- LRRK1 (leucine rich repeat kinase 1)
- LSM11 (LSM11, U7 small nuclear RNA associated)
- LSM5 (LSM5 homolog, U6 small nuclear RNA and mRNA degradation associated)
- MBP (myelin basic protein)
- MEST (mesoderm specific transcript)
- METTL22 (methyltransferase 22, Kin17 lysine)
- MRC2 (mannose receptor C-type 2)
- MRPL34 (mitochondrial ribosomal protein L34)
- MTPAP (mitochondrial poly(A) polymerase)
- MTUS2 (microtubule associated scaffold protein 2)
- MTX2 (metaxin 2)
- MYL6 (myosin light chain 6)
- NASP (nuclear autoantigenic sperm protein)
- NDUFAB1 (NADH:ubiquinone oxidoreductase subunit AB1)
- NFU1 (NFU1 iron-sulfur cluster scaffold)
- NPM3 (nucleophosmin/nucleoplasmin 3)
- NRIP1 (nuclear receptor interacting protein 1)
- NUCB1 (nucleobindin 1)
- PAIP2 (poly(A) binding protein interacting protein 2)
- PDE9A (phosphodiesterase 9A)
- PEX1 (peroxisomal biogenesis factor 1)
- PHLPP2 (PH domain and leucine rich repeat protein phosphatase 2)
- PIGH (phosphatidylinositol glycan anchor biosynthesis class H)
- POLE4 (DNA polymerase epsilon 4, accessory subunit)
- POLR2H (RNA polymerase II, I and III subunit H)
- POLR2I (RNA polymerase II subunit I)
- POLR2J (RNA polymerase II subunit J)
- PPP1R2 (protein phosphatase 1 regulatory inhibitor subunit 2)
- PPP1R2B (PPP1R2 family member B)
- PPTC7 (protein phosphatase targeting COQ7)
- PRG4 (proteoglycan 4)
- PTBP2 (polypyrimidine tract binding protein 2)
- PTMA (prothymosin alpha)
- PTMS (parathymosin)
- RAC3 (Rac family small GTPase 3)
- RBM41 (RNA binding motif protein 41)
- RCN2 (reticulocalbin 2)
- RFX2 (regulatory factor X2)
- RIN3 (Ras and Rab interactor 3)
- RNF126 (ring finger protein 126)
- RPL37A (ribosomal protein L37a)
- RPLP1 (ribosomal protein lateral stalk subunit P1)
- RPLP2 (ribosomal protein lateral stalk subunit P2)
- RWDD1 (RWD domain containing 1)
- SDF2 (stromal cell derived factor 2)
- SET (SET nuclear proto-oncogene)
- SKIL (SKI like proto-oncogene)
- SKP1 (S-phase kinase associated protein 1)
- SLC10A4 (solute carrier family 10 member 4)
- SLC19A2 (solute carrier family 19 member 2)
- SLC39A8 (solute carrier family 39 member 8)
- SLC3A2 (solute carrier family 3 member 2)
- SOD1 (superoxide dismutase 1)
- SPC24 (SPC24 component of NDC80 kinetochore complex)
- SULF2 (sulfatase 2)
- SYAP1 (synapse associated protein 1)
- TCP11L1 (t-complex 11 like 1)
- TIGD1 (tigger transposable element derived 1)
- TLE5 (TLE family member 5, transcriptional modulator)
- TMEM222 (transmembrane protein 222)
- TMEM39B (transmembrane protein 39B)
- TNNC2 (troponin C2, fast skeletal type)
- TOR1AIP2 (torsin 1A interacting protein 2)
- TPM2 (tropomyosin 2)
- TPM3 (tropomyosin 3)
- TREX1 (three prime repair exonuclease 1)
- TRIP6 (thyroid hormone receptor interactor 6)
- TSPAN3 (tetraspanin 3)
- TSR2 (TSR2 ribosome maturation factor)
- TSTD1 (thiosulfate sulfurtransferase like domain containing 1)
- TWSG1 (twisted gastrulation BMP signaling modulator 1)
- TXN2 (thioredoxin 2)
- UBE2H (ubiquitin conjugating enzyme E2 H)
- UBE2R2 (ubiquitin conjugating enzyme E2 R2)
- USP12 (ubiquitin specific peptidase 12)
- WASHC3 (WASH complex subunit 3)
- YAP1 (Yes1 associated transcriptional regulator)
- ZDHHC12 (zDHHC palmitoyltransferase 12)
- ZDHHC2 (zDHHC palmitoyltransferase 2)
- ZNF267 (zinc finger protein 267)
- ZNF296 (zinc finger protein 296)
- ZNF385B (zinc finger protein 385B)
- ZNF428 (zinc finger protein 428)
- ZSCAN20 (zinc finger and SCAN domain containing 20)

Down-regulated or lower (144):
- ABLIM3 (actin binding LIM protein family member 3)
- ADGRE2 (adhesion G protein-coupled receptor E2)
- AEBP2 (AE binding protein 2)
- AGPAT2 (1-acylglycerol-3-phosphate O-acyltransferase 2)
- AKNA (AT-hook transcription factor)
- ALKBH7 (alkB homolog 7, RNA demethylase)
- ANAPC11 (anaphase promoting complex subunit 11)
- ARHGEF4 (Rho guanine nucleotide exchange factor 4)
- ATP7B (ATPase copper transporting beta)
- ATPSCKMT (ATP synthase c subunit lysine N-methyltransferase)
- BAIAP2 (BAR/IMD domain containing adaptor protein 2)
- BDH2 (3-hydroxybutyrate dehydrogenase 2)
- BORCS7 (BLOC-1 related complex subunit 7)
- BTBD7 (BTB domain containing 7)
- CAPZB (capping actin protein of muscle Z-line subunit beta)
- CASZ1 (castor zinc finger 1)
- CCN2 (cellular communication network factor 2)
- CDC26 (cell division cycle 26)
- CDIPT (CDP-diacylglycerol--inositol 3-phosphatidyltransferase)
- CDK8 (cyclin dependent kinase 8)
- CEP290 (centrosomal protein 290)
- CETN1 (centrin 1)
- CETN2 (centrin 2)
- COPS7B (COP9 signalosome subunit 7B)
- COX5B (cytochrome c oxidase subunit 5B)
- DDX60L (DExD/H-box 60 like)
- DEF8 (differentially expressed in FDCP 8 homolog)
- DES (desmin)
- DIPK1B (divergent protein kinase domain 1B)
- DMGDH (dimethylglycine dehydrogenase)
- EIF3J (eukaryotic translation initiation factor 3 subunit J)
- ELF4 (E74 like ETS transcription factor 4)
- ELOVL6 (ELOVL fatty acid elongase 6)
- ENTPD7 (ectonucleoside triphosphate diphosphohydrolase 7)
- ENTR1 (endosome associated trafficking regulator 1)
- EPHX4 (epoxide hydrolase 4)
- ETV6 (ETS variant transcription factor 6)
- FAM241B (family with sequence similarity 241 member B)
- FN3K (fructosamine 3 kinase)
- FTH1 (ferritin heavy chain 1)
- FTL (ferritin light chain)
- GINM1 (glycosylated integral membrane protein 1)
- GRAMD2B (GRAM domain containing 2B)
- H2AZ1 (H2A.Z variant histone 1)
- HPS1 (HPS1 biogenesis of lysosomal organelles complex 3 subunit 1)
- HRAS (HRas proto-oncogene, GTPase)
- HSPE1 (heat shock protein family E (Hsp10) member 1)
- HYAL2 (hyaluronidase 2)
- IER3IP1 (immediate early response 3 interacting protein 1)
- ITPR2 (inositol 1,4,5-trisphosphate receptor type 2)
- JAK2 (Janus kinase 2)
- JCAD (junctional cadherin 5 associated)
- JMJD8 (jumonji domain containing 8)
- KIF27 (kinesin family member 27)
- KMT2B (lysine methyltransferase 2B)
- LAMC2 (laminin subunit gamma 2)
- LARP6 (La ribonucleoprotein 6, translational regulator)
- LIMCH1 (LIM and calponin homology domains 1)
- LRIG3 (leucine rich repeats and immunoglobulin like domains 3)
- LYRM2 (LYR motif containing 2)
- MAZ (MYC associated zinc finger protein)
- MED19 (mediator complex subunit 19)
- MFGE8 (milk fat globule EGF and factor V/VIII domain containing)
- MLH3 (mutL homolog 3)
- MRAS (muscle RAS oncogene homolog)
- MT1X (metallothionein 1X)
- MYH7B (myosin heavy chain 7B)
- NAAA (N-acylethanolamine acid amidase)
- NDEL1 (nudE neurodevelopment protein 1 like 1)
- NR1D2 (nuclear receptor subfamily 1 group D member 2)
- OTC (ornithine transcarbamylase)
- PACRGL (parkin coregulated like)
- PAQR4 (progestin and adipoQ receptor family member 4)
- PARK7 (Parkinsonism associated deglycase)
- PCMT1 (protein-L-isoaspartate (D-aspartate) O-methyltransferase)
- PEX12 (peroxisomal biogenesis factor 12)
- PFDN1 (prefoldin subunit 1)
- PIP5K1C (phosphatidylinositol-4-phosphate 5-kinase type 1 gamma)
- PKLR (pyruvate kinase L/R)
- PLA2G12A (phospholipase A2 group XIIA)
- PLSCR3 (phospholipid scramblase 3)
- PPP1R14C (protein phosphatase 1 regulatory inhibitor subunit 14C)
- PPP1R3D (protein phosphatase 1 regulatory subunit 3D)
- PRDX1 (peroxiredoxin 1)
- PREX1 (phosphatidylinositol-3,4,5-trisphosphate dependent Rac exchange factor 1)
- PROSER1 (proline and serine rich 1)
- PTPRB (protein tyrosine phosphatase receptor type B)
- REX1BD (required for excision 1-B domain containing)
- RFT1 (RFT1 glycolipid translocator homolog)
- RIDA (reactive intermediate imine deaminase A)
- RIOX1 (ribosomal oxygenase 1)
- RSRC2 (arginine and serine rich coiled-coil 2)
- S100A10 (S100 calcium binding protein A10)
- S100A11 (S100 calcium binding protein A11)
- SAP30L (SAP30 like)
- SAYSD1 (SAYSVFN motif domain containing 1)
- SEPTIN4 (septin 4)
- SERAC1 (serine active site containing 1)
- SERPINI1 (serpin family I member 1)
- SGSH (N-sulfoglucosamine sulfohydrolase)
- SH3YL1 (SH3 and SYLF domain containing 1)
- SLC1A1 (solute carrier family 1 member 1)
- SLC25A30 (solute carrier family 25 member 30)
- SLC30A6 (solute carrier family 30 member 6)
- SMOX (spermine oxidase)
- SPCS3 (signal peptidase complex subunit 3)
- SPICE1 (spindle and centriole associated protein 1)
- SPIDR (scaffold protein involved in DNA repair)
- SPPL3 (signal peptide peptidase like 3)
- SPRED1 (sprouty related EVH1 domain containing 1)
- SRD5A3 (steroid 5 alpha-reductase 3)
- SS18L1 (SS18L1 subunit of BAF chromatin remodeling complex)
- SUMO2 (small ubiquitin like modifier 2)
- TAF1D (TATA-box binding protein associated factor, RNA polymerase I subunit D)
- TDRD9 (tudor domain containing 9)
- TENM2 (teneurin transmembrane protein 2)
- TIMP3 (TIMP metallopeptidase inhibitor 3)
- TM2D3 (TM2 domain containing 3)
- TMEM179B (transmembrane protein 179B)
- TMOD1 (tropomodulin 1)
- TMSB10 (thymosin beta 10)
- TNFAIP1 (TNF alpha induced protein 1)
- TNFRSF12A (TNF receptor superfamily member 12A)
- TNFSF9 (TNF superfamily member 9)
- TRIM29 (tripartite motif containing 29)
- TRMT2B (tRNA methyltransferase 2B)
- TRPM7 (transient receptor potential cation channel subfamily M member 7)
- TSPAN33 (tetraspanin 33)
- TTLL4 (tubulin tyrosine ligase like 4)
- TULP4 (TUB like protein 4)
- TWF1 (twinfilin actin binding protein 1)
- TYK2 (tyrosine kinase 2)
- USP30 (ubiquitin specific peptidase 30)
- VIM (vimentin)
- VWA5A (von Willebrand factor A domain containing 5A)
- WDR90 (WD repeat domain 90)
- ZBTB44 (zinc finger and BTB domain containing 44)
- ZBTB8A (zinc finger and BTB domain containing 8A)
- ZNF226 (zinc finger protein 226)
- ZNF276 (zinc finger protein 276)
- ZNF729 (zinc finger protein 729)
- ZNF76 (zinc finger protein 76)
- ZNF888 (zinc finger protein 888)
- ZSCAN26 (zinc finger and SCAN domain containing 26)
